Set: BRD-K46056750_AZD-7762_SKBR3_3_h_3.33_um
Species: Homo sapiens
Database: Harmonizome dataset LINCS L1000 CMAP Signatures of Differentially Expressed Genes for Small Molecules
Set type: small molecule perturbation
Association: gene-small molecule associations by differential expression of gene following small molecule perturbation
Measurement: gene expression by L1000 assay

Increased expression (36):
SLC38A1, IER5, NFKBIA, KIF4A, NAV2, SIK1, CEMIP, HDAC6, LSM5, EMP3, AUTS2, CA12, KIF20A, SFTPB, ZFP36, HOPX, TES, ROBO1, MYC, MAP7, CCL20, DUSP1, TNFAIP3, CD55, LDLR,
GSTP1, SQLE, AURKA, SERPINA1, STC2, RELB, APOLD1, ANXA2, AHNAK2, DLK1, CENPE

Decreased expression (49):
1060P11.3, ABCA8, ABHD2, ADAMTS1, ADH1B, ADIRF, AKAP12, ALDH1A1, ALDH1A3, ARHGAP29, B4GALT5, C7, CAMK2N1, CASP1, CCND2, CCNE2, CFI, CRP, CXCL6, CYP2E1, DLD, EFEMP1, EVI2B, FADS3, GDF15,
GPX3, HDAC9, HGF, HILPDA, IFI16, IFI44L, IFIT1, IRF8, LAMB1, LCN2, LY6E, MFAP4, MME, MNDA, MX1, PLA2G2A, PRKAR2B, PTGIS, RARRES1, REG1A, SLC16A7, SLIT2, TACSTD2, TNC
